CPC012 NPC 24H-BRD-K56196992-10.0
Homo sapiens, Enrichr library LINCS L1000 Chem Pert

Set type: genes differentially expressed after treatment with a drug or compound
Resource: https://clue.io/

Up-regulated or higher (179):
ABCC6, ABCC8, ACAA2, ACAT2, ACOX1, ACTL7A, ADAMTS7, AFF1, AHCYL2, AKAP10, AKAP13, ALDH9A1, ALDOA, ALG12, ALG8, ANXA2P1, ANXA2P2, APOOL, ARHGAP33, ARHGAP35, ASCL1, ATF7IP, ATG4A, ATP2B1, ATP5PF,
ATP6V0E1, ATXN2L, AURKA, AZGP1, B4GALNT1, BAHCC1, BBIP1, BLK, BLVRB, BTF3P11, C1QB, C6orf120, CACNA1I, CALD1, CAPG, CAST, CCDC144A, CDC14A, CNOT8, COPZ1, CREB1, CREM, CRLF3, CSF2RA, CTBP2,
CUL5, CYP2R1, DDX27, DDX31, DKK3, DLEC1, DOCK6, DPF2, DTNB, DYRK2, EDA2R, EI24, EIF1AX, EIF2B3, EN1, ENDOU, EPHX2, EPOR, FHL1, FRZB, GRWD1, GTF2F1, HUS1, IDH2, IER3,
IFI44L, IL27RA, IL6ST, INPP5B, IQGAP1, ISG20, KCNF1, KCNK5, KCNN4, KDR, KIT, KLK10, KLK13, KLK2, L1CAM, LAMB4, LDOC1, LHFPL6, LOXL2, MAB21L1, MIF, MPZL1, MTCL1, MTF2, NABP1,
NALF2, NEU2, NOP14-AS1, NPEPL1, NPHS1, NPHS2, NPM1, NPM3, NPR1, NPY, NQO2, NR0B1, NR0B2, NRG1, NRXN2, NSUN6, NUDT21, NUP98, ODR4, OLFML2B, OPRM1, OR1D2, P4HA2, PKLR, PLP2,
PLS1, PLXDC1, PLXNA1, PMAIP1, POGLUT2, POLG2, PPP1R14B, PRB1, PRX, PTPRC, RAB11B, RAB2A, RAB4A, RBMS1, REEP4, RFPL2, RFX1, RGS5, RIMS2, RPA1, RPL18, RREB1, SERPINB13, SKIC2, SLC26A1,
SLC38A6, SLC38A7, SMC3, SNX6, SOD2, SOX11, SPAG7, SPINK2, SPPL2B, SRC, SRCAP, SRPK3, SSTR3, TBX10, TCP10L3, TDRD3, TGFBR2, TMT1A, TNFRSF11B, TRMT5, UBAP2L, UBE2C, UBQLN2, UTP25, WNT7A,
WSB2, ZSCAN18, ZSCAN2, ZSWIM1

Down-regulated or lower (82):
ABHD17A, ABL1, ACKR4, ADCY2, AMOT, APOBEC3G, APOC4, APOL1, APRT, ARHGAP25, ARHGAP28, ARL1, ATP6V1D, BATF, BAZ2A, BMI1, BMP1, BSDC1, BTBD7, C6orf62, C8A, CA12, CABIN1, CACYBP, CALML5,
CASP7, CASQ2, CBFA2T2, CBS, CCDC87, CCND3, CDC25A, CDK2, CINP, CLNS1A, CLSTN1, CNNM1, COL10A1, CRB1, CRISP2, CRK, CRYZ, CSNK2A2, CYP1A1, DDR1, DDX5, DFFB, DNAJC9, EEA1, EED,
ELAC2, EXOSC5, FAM114A2, FBXL12, FBXO11, GFPT1, GGA1, GNB5, GNG5, GRB10, GUK1, HNRNPL, KDM5A, LAMP5, METRN, MTFR1, MYO1F, NAXD, PCLAF, PRKACA, PRR15L, PRR34, RAB27A, RPL39L, SCAND1,
SRC, TGFBR2, TLE1, TOP2A, TPD52L2, TPM1, ZMYM2
